Acromegaly Adipose GSE57803
Homo sapiens, Enrichr library RNA-Seq Disease Gene and Drug Signatures from GEO

Study: GSE57803
Set type: genes differentially expressed between conditions of a GEO RNA-seq study
Resource: http://www.ncbi.nlm.nih.gov/geo/

Up-regulated or higher (495):
AADAC, AAK1, ABCA1, ABHD5, AC010970, ACACA, ACO1, ACSS2, ACTR2, ACVR1C, ADAM9, ADGRA2, ADGRG2, ADGRL2, ADH1A, ADH1B, ADRA2A, AGPAT2, AHR, AIDA, AK4, AKAP9, AKT1, AL513122, ALAD,
ALDH1A1, ALDOC, ALPK3, ANGPTL1, ANTXR1, ANXA1, ANXA5, AOX1, AP000769, APLNR, APLP2, APOL4, APOL6, APOLD1, ARHGAP26, ARHGEF12, ASPN, ATP13A3, ATP1A2, ATP2C1, ATRX, AVPR1A, B2M, BIN1, BMPR2,
BNIP3L, C1orf198, C1QTNF1, C5orf15, C6, C6orf62, CACNA2D1, CALB2, CALM2, CAMK2D, CAND1, CANX, CAST, CAT, CCDC3, CCDC69, CCDC80, CCND1, CCND2, CCNG1, CCNI, CD14, CD164, CD59, CD81,
CDC42EP4, CDC50A, CDKN2C, CEMIP2, CERCAM, CES1, CETP, CHPF, CHRDL1, CISH, CLEC14A, CLIC4, CLSTN2, CLTC, CLU, CNN3, COL12A1, COL14A1, COL15A1, COL1A1, COL1A2, COL3A1, COL4A2, COL5A1, COL5A2,
COL8A1, COQ8A, CPAMD8, CPD, CPED1, CPXM1, CRYBG3, CSDE1, CST3, CTNND1, CTSB, CTSS, CTSZ, CYB5A, CYB5R3, CYP1B1, DAAM2, DAB2, DCLK1, DDR1, DDR2, DDX1, DDX17, DDX3Y, DDX5,
DEFB132, DEGS1, DEPP1, DHCR24, DIAPH2, DMD, DPT, DST, DSTN, DTX4, ECM2, EEF1A1, EEF2, EGFLAM, EID1, EIF3A, EIF3C, EIF3CL, EIF3E, EIF4A2, ELOVL5, EMCN, ENG, ENPEP, ENPP4,
EPB41L4B, ERAP2, ETS1, F13A1, FADS1, FADS2, FAM107B, FAM241A, FAP, FASN, FBLN2, FBXL5, FCGBP, FGF2, FGL2, FKBP1A, FNIP2, FOSL2, FRMD6, G0S2, GASK1B, GBP4, GFPT1, GJA1, GLG1,
GLIS2, GLUL, GNAI1, GNS, GOLGA4, GOLGA6L9, GOLGB1, GPAT3, GPC6, GSN, GSTM3, GSTT1, GTF2IP1, HBA1, HBA2, HBB, HDLBP, HECTD1, HERC1, HIF1A, HLA-A, HLA-B, HLA-C, HLA-DQB1, HLA-DRB1,
HLA-DRB5, HMGB1, HMGN1, HNRNPA1, HNRNPA3, HOOK2, HSD17B12, HSP90AA1, HSP90AB1, HSP90B1, HSPB6, HTRA1, ID4, IDH2, IFI16, IFNGR2, IGF1, IGFBP3, IGFBP4, IGFBP5, IGFBP7, IGSF10, IL1R1, IL6ST, IRF8,
IRS1, ITGAV, ITGB1, ITGB1BP1, ITGB2, ITIH5, ITM2A, ITM2B, ITPR2, ITSN1, JAK1, KCTD12, KDELR2, KDM5D, KDR, KIAA1217, KIF1C, KLHDC10, KLHL24, LAMA4, LAMB1, LAMP2, LAPTM5, LDHA, LDHB,
LGMN, LGR4, LIMCH1, LIPA, LNPEP, LPIN1, LPL, LPP, LRRC75A, LUM, LYZ, MAGED1, MAN1A2, MAN2B1, MAP3K5, MAP7D1, MATN2, MBNL1, MCAM, MDFIC, MDH1, ME1, MEF2C, MEST, MGAT3,
MMD, MMP14, MMP2, MORF4L1, MPRIP, MRC2, MSR1, MSRB3, MT-ATP6, MT-ATP8, MT-CO1, MT-CO3, MT-ND5, MT-ND6, MTND2P28, MTND4P12, MTRNR2L12, MTURN, MXRA5, MXRA7, MYCBP2, MYH9, MYZAP, NABP1, NAMPT,
NAP1L1, NAV1, NCOA4, NDRG1, NEK9, NET1, NEURL1B, NFIA, NNAT, NNMT, NOTCH2, NPM1, NPY1R, NR3C1, NRCAM, NREP, NRN1, NRP1, NSD3, NUCB1, NUCKS1, OLFM2, ORMDL3, OSBPL8, PABPC1,
PALM2AKAP2, PCDH18, PDE3B, PDGFD, PECAM1, PERP, PGD, PGM3, PGRMC1, PHF3, PHLDB2, PI16, PIK3C2B, PIK3IP1, PJA2, PKN2, PLAGL1, PLBD2, PLD3, PLIN1, PLOD1, PLOD2, PLPP3, PLTP, PLVAP,
PLXDC2, PLXND1, PMEPA1, PNPLA2, POSTN, PPFIA1, PPP1CC, PPP1R1B, PPP3R1, PRDX3, PREX2, PRG4, PRICKLE2, PROCR, PSAP, PTEN, PTGER3, PTP4A1, PTPN11, PTPN14, PTPN4, PTPRG, PYGM, RANBP2, RBM25,
RBP7, RCAN2, RCN1, RGPD6, RGS3, RGS5, RHOA, RNF11, RNF213, RP11-1212A22, RPL31, RPL4, RPL5, RPL7, RPL9P8, RPS18, RPS23, RPS2P5, RPS3A, RPS4Y1, RPS9, S100A1, SAA1, SAMD8, SAT1,
SAV1, SC5D, SCAF11, SCARB2, SCN4B, SCP2, SEC23A, SEC61A1, SEC62, SELENOP, SELENOW, SERINC3, SESN3, SF3B1, SF3B2, SFRP1, SFRP4, SGCE, SH3GLB1, SHANK3, SIDT2, SIK2, SLC19A3, SLC39A14, SND1,
SOD2, SOD3, SON, SPARC, SPON1, SPP1, SREBF1, SRPX, SRSF11, SSPN, ST13, STAB1, STAG2, STAT1, STOM, STON1, SUB1, SUCNR1, TBC1D2B, TCEA1, TCF4, TCF7L2, TEAD1, TF, TFRC,
TGFBI, THBS1, THY1, TIMP4, TKT, TLR4, TM9SF3, TMEM131L, TMEM140, TMEM214, TMEM245, TMEM37, TMEM47, TMT1A, TNFRSF21, TNFSF10, TNIP1, TNPO1, TNS1, TNS3, TPT1, TRARG1, TRIP12, TSKU, TSPAN15,
TSPAN3, TTC3, TXLNGY, TXNDC5, UBB, UBE2D3, UBR5, UGP2, UQCRB, USP9X, USP9Y, VCAM1, VCAN, VCP, VMP1, VSTM4, WWTR1, ZBTB20, ZKSCAN1, ZNF106

Down-regulated or lower (498):
ABLIM1, AC090094, AC255361, ACAA2, ACACB, ACADVL, ACKR3, ACO2, ACOT2, ACSF2, ACSL1, ACSM5, ACTA2, ACTB, ACTG1, ACTG2, ACTN4, ADAM15, ADAM33, ADAMTS15, ADCY4, ADCY5, ADD1, ADIPOQ, ADIPOR2,
ADIRF, AGPAT3, AHNAK, AHNAK2, AHSA2P, AKAP1, AKR1C1, AKR1C2, AKT2, ALDH1L1, ALDH2, ALDH3A2, ALDOA, AMOTL2, ANGPTL4, ANXA11, ANXA2, AOC3, APCDD1, APOD, APP, AQP7, ARHGAP21, ARHGDIA, ARHGEF40,
ASAH1, ASPH, ASS1, ATF4, ATN1, ATP2B4, ATP9A, AZGP1, BCL9L, BPNT2, BRD2, BTG2, BTNL9, C14orf180, C19orf12, C1R, C1S, C3, CALD1, CALM1, CAPNS1, CASC3, CAV1, CBX7, CCN1,
CCN2, CCN5, CCNL2, CD248, CD34, CD36, CD63, CD99, CDC37, CDKN2B, CDO1, CEBPA, CFD, CFLAR, CIDEA, CIDEC, CILP, CLMP, CNN1, CNOT12, COL4A1, COL5A3, COL6A1, COL6A2, COL6A3,
COTL1, COX6A1, CPE, CPSF1, CRIM1, CRIP1, CRTAP, CRYAB, CS, CSAD, CSRP1, CTSD, CTTN, CXCL14, DBN1, DCN, DES, DGAT2, DOCK6, DOCK9, DPYSL3, DUSP1, DUSP4, DUSP6, DYNC1H1,
ECH1, EEF1G, EEF2K, EFEMP1, EGFL6, EGR1, EHBP1, EHD1, EHD2, EIF1, ELMOD3, ELN, EMP1, ENO1, ENPP2, EPB41L3, EPHX1, ERRFI1, F3, FABP4, FADS3, FAM107A, FAM157A, FAT1, FAU,
FBLN1, FBN1, FBXO31, FGF1, FHL1, FKBP5, FLNA, FLNC, FMNL2, FMO2, FMOD, FN1, FNDC1, FOS, FOSB, FOXN3, FP325317, FSTL1, FTH1, FTL, FYN, FZD4, GABRE, GALNT15, GAPDH,
GAS6, GDI1, GHR, GNAS, GNB1, GNG2, GPAM, GPC3, GPD1, GPIHBP1, GPX1, GPX3, GPX4, GSTM2, GYG2, H3-3B, HDAC7, HEBP2, HEG1, HERC2P2, HERC2P9, HIF3A, HIPK2, HK2, HLA-DPA1,
HLA-DRB3, HSD11B1, HSPA1A, HSPA1B, HSPB7, HSPG2, HYAL2, IDH1, IER2, IFITM2, IFITM3, IGF2, IGFBP6, IGHG1, IGHG2, IGKC, IMPDH1, INTS3, IQSEC1, ISLR, ITGA7, ITGB5, ITPK1, JUN, JUNB,
KANK1, KANK2, KCNIP2, KIAA0040, KLB, KLF13, KLF15, KLF4, KLF6, KLF9, KLHL21, LAMA5, LAMC1, LASP1, LENG8, LEP, LEPR, LGALS1, LGALS12, LGALS3, LIMA1, LIMS2, LIPE, LMNA, LMOD1,
LRIG1, LRP1, LSP1, LSS, LTBP4, LTBR, LYVE1, MAN2B2, MAOA, MAP1B, MAP2K1, MARCO, MAT2A, MAVS, MFAP4, MFAP5, MFGE8, MGLL, MGST1, MKNK2, MLLT6, MLXIPL, MME, MRAS, MT-CO2,
MT-CYB, MT-ND1, MT-ND3, MT-ND4, MT-ND4L, MTRNR2L1, MTRNR2L8, MYADM, MYH10, MYH11, MYL6, MYL9, MYLK, MYO1C, MYOC, MYOF, NATD1, NDRG2, NEK7, NEXN, NFE2L1, NHERF2, NMT1, NNT, NOMO3,
NOTCH1, NOTCH3, NPIPB5, NPR3, NRBP2, NTRK2, OGA, PALLD, PALMD, PCK1, PDE11A, PDE4DIP, PDK4, PDXK, PDZD2, PER1, PFKFB3, PGGHG, PGM1, PHLDB1, PICALM, PIEZO1, PILRB, PKD1, PKD1L2,
PKD1P1, PLA2G2A, PLAAT3, PLAC9, PLEC, PLEKHG5, PLIN4, PLIN5, PLPP1, PLXNA4, PMP22, PODN, POLR2E, PPIA, PPL, PPP1R12B, PPP1R1A, PPP2R1B, PRELP, PRKAR2B, PRKCD, PRPF8, PRXL2A, PTGIS, PTMA,
PTPRF, PTPRS, PXDC1, PXDN, RACK1, RAPGEF3, RARRES2, RASA3, RASD1, RASGRF2, RBM3, RBP4, RDH5, RETSAT, RHOB, RHOQ, RNF130, RNH1, RP11-162P23, RP11-206L10, RP11-231C14, RP11-352E6, RP11-644F5, RPL10, RPL10A,
RPL11, RPL18, RPL19, RPL27A, RPL3, RPL32, RPL37, RPL41, RPL7A, RPL8, RPL9, RPLP0, RPS10, RPS12, RPS14, RPS15, RPS17, RPS20, RPS26, RPS27, RPS4X, RPS6, RPS8, RTN3, RTN4,
S100A10, S100A6, S100B, SCARA5, SCRN2, SELENBP1, SEMA3B, SERINC1, SERPINF1, SERPING1, SFRP2, SHC1, SLC29A1, SLC29A4, SLC38A10, SLC38A2, SLC3A2, SLC7A10, SLIT3, SMAD3, SMOC2, SNCG, SNRNP70, SNX10, SOCS3,
SPARCL1, SPTBN1, SQSTM1, SRRM2, SRSF5, ST6GALNAC6, STAT6, STEAP4, STS, SUN1, SUN2, SYNE3, SYNM, TACC1, TAGLN2, TBC1D9B, TENM4, THBS2, THBS4, THRA, THRSP, TIMP2, TIMP3, TINAGL1, TLCD2,
TLE1, TLE5, TLN2, TMBIM1, TMBIM6, TMEM170B, TMEM43, TMSB10, TMSB4X, TNS2, TNXB, TOB2, TPD52L2, TPM1, TPM2, TPPP, TSC22D3, TSPAN14, TSPAN4, TTLL3, TUBA1A, TUBA1B, TUBB2A, TUBB4B, TUBB6,
TXNIP, UBA1, UBC, USP32P1, VAT1, VEGFB, VIM, VKORC1L1, VWF, WASF3, WASH5P, WNK1, YAP1, YBX1, YWHAG, YWHAZ, ZBTB16, ZFAND5, ZFP36, ZFP36L1, ZFP36L2, ZNF664, ZNF83
